Organism: Homo sapiens
Source: Enrichr library LINCS L1000 Chem Pert
Set type: genes differentially expressed after treatment with a drug or compound
Resource: https://clue.io/

Up-regulated or higher (141):
FABP4, CLU, RHOBTB3, ASPN, RARRES1, SCARB2, MMP3, TCF4, CDKN1C, ASAH1, CCL19, GPX3, EFNB2, HBB, MEG3, SLC34A2, CD8A, CPA3, COX5B, EIF5A, FXYD2, PRDX2, CD3D, CRISP3, SERPINA1,
VWA5A, TNNT1, MSRB2, IL6, MAN2B2, HLA-DQA1, CDH6, RHOQ, TRBC1, HPRT1, LOC100505650, C1QTNF3, ADIPOQ, GNG10, CFI, TFPI, SLIT2, EGR1, WSB1, CKLF, ITK, SEL1L3, CHI3L1, IFI6, ENPEP,
CTSD, IL1R1, NQO2, ZMYM2, AKR1C3, ZNF91, RTN1, MAPK13, GUCY1A1, GUCY1B1, IDS, PLPP1, ATXN1, ADGRF5, FGFR1, SPARCL1, FRY, EPHX1, OSMR, CXCL10, TMEM47, C1S, IFITM1, POSTN, AQP1,
ALDH5A1, TYROBP, TCTN1, CLDN10, TSPAN7, PLVAP, MSX1, CHRDL1, NPTXR, SPRED2, SERPING1, PDZK1IP1, APLP2, STC1, OLFM1, FGF13, CYBA, CXCL9, MYCN, AOC3, FOSB, ADD3, CFD, RNF13, HOMER1,
TIMP3, ABHD14A, KCNJ2, CP, MAPKAPK3, KCNJ15, LAMP2, TNFSF10, SCG2, CTSW, CPD, LOX, NEBL, GADD45B, ITGBL1, TCF7L2, XIST, GALNT12, PDGFD, ADH1B, PLIN1, AMFR, BBLN, HSPB8, PLAAT4,
ISYNA1, TLR4, DCUN1D4, FOS, FNDC3B, UBE2E3, ENPP2, G0S2, SULF1, BACE2, VEGFA, ABCA1, CILP, SHANK2, GRIA2, DIXDC1

Down-regulated or lower (82):
- HEATR1 (HEAT repeat containing 1)
- PDE4B (phosphodiesterase 4B)
- DNAJA1 (DnaJ heat shock protein family (Hsp40) member A1)
- MELK (maternal embryonic leucine zipper kinase)
- RASSF2 (Ras association domain family member 2)
- PCNA (proliferating cell nuclear antigen)
- PCLAF (PCNA clamp associated factor)
- EIF1AY (eukaryotic translation initiation factor 1A Y-linked)
- LDLR (low density lipoprotein receptor)
- CDC20 (cell division cycle 20)
- MARCKS (myristoylated alanine rich protein kinase C substrate)
- JCHAIN (joining chain of multimeric IgA and IgM)
- TCP1 (t-complex 1)
- PLS1 (plastin 1)
- TOP2A (DNA topoisomerase II alpha)
- HPGD (15-hydroxyprostaglandin dehydrogenase)
- ME2 (malic enzyme 2)
- EEF1D (eukaryotic translation elongation factor 1 delta)
- KCNN2 (potassium calcium-activated channel subfamily N member 2)
- PTPRE (protein tyrosine phosphatase receptor type E)
- SLC38A2 (solute carrier family 38 member 2)
- KRT15 (keratin 15)
- XBP1 (X-box binding protein 1)
- VPS28 (VPS28 subunit of ESCRT-I)
- NVL (nuclear VCP like)
- LCP1 (lymphocyte cytosolic protein 1)
- SRSF1 (serine and arginine rich splicing factor 1)
- G3BP1 (G3BP stress granule assembly factor 1)
- TXLNA (taxilin alpha)
- NXN (nucleoredoxin)
- ACSL3 (acyl-CoA synthetase long chain family member 3)
- PIK3CD (phosphatidylinositol-4,5-bisphosphate 3-kinase catalytic subunit delta)
- FCGBP (Fc gamma binding protein)
- CDC42EP3 (CDC42 effector protein 3)
- KDM5D (lysine demethylase 5D)
- ATMIN (ATM interactor)
- CCNB2 (cyclin B2)
- TUBB2A (tubulin beta 2A class IIa)
- KRT7 (keratin 7)
- KRT14 (keratin 14)
- TFAP2C (transcription factor AP-2 gamma)
- CCT5 (chaperonin containing TCP1 subunit 5)
- RPL37A (ribosomal protein L37a)
- CD24 (CD24 molecule)
- TM9SF3 (transmembrane 9 superfamily member 3)
- CAP1 (cyclase associated actin cytoskeleton regulatory protein 1)
- OXTR (oxytocin receptor)
- ACAT2 (acetyl-CoA acetyltransferase 2)
- HSPA8 (heat shock protein family A (Hsp70) member 8)
- RPS4Y1 (ribosomal protein S4 Y-linked 1)
- HLA-DPA1 (major histocompatibility complex, class II, DP alpha 1)
- ATP1B1 (ATPase Na+/K+ transporting subunit beta 1)
- IVNS1ABP (influenza virus NS1A binding protein)
- CCNA2 (cyclin A2)
- AURKA (aurora kinase A)
- TSPAN8 (tetraspanin 8)
- COL9A2 (collagen type IX alpha 2 chain)
- KLK5 (kallikrein related peptidase 5)
- OPN3 (opsin 3)
- SOX4 (SRY-box transcription factor 4)
- C1orf116 (chromosome 1 open reading frame 116)
- ADO (2-aminoethanethiol dioxygenase)
- PAN2 (poly(A) specific ribonuclease subunit PAN2)
- SLC43A3 (solute carrier family 43 member 3)
- USP1 (ubiquitin specific peptidase 1)
- CD164 (CD164 molecule)
- IDI1 (isopentenyl-diphosphate delta isomerase 1)
- NOP56 (NOP56 ribonucleoprotein)
- PACSIN3 (protein kinase C and casein kinase substrate in neurons 3)
- FBL (fibrillarin rRNA 2'-O-methyltransferase)
- CCT4 (chaperonin containing TCP1 subunit 4)
- RGS2 (regulator of G protein signaling 2)
- LRRC8D (leucine rich repeat containing 8 VRAC subunit D)
- TBC1D4 (TBC1 domain family member 4)
- TOB1 (transducer of ERBB2, 1)
- CLTC (clathrin heavy chain)
- PSMG1 (proteasome assembly chaperone 1)
- RAE1 (ribonucleic acid export 1)
- MKNK2 (MAPK interacting serine/threonine kinase 2)
- ANXA3 (annexin A3)
- CSRP1 (cysteine and glycine rich protein 1)
- DDX3Y (DEAD-box helicase 3 Y-linked)

Gene set: LJP007 HCC515 24H-CGP-60474-1.11
